karakoline-3741
Homo sapiens, Harmonizome dataset CMAP Signatures of Differentially Expressed Genes for Small Molecules

Set type: small molecule perturbation
Association: gene-small molecule associations by differential expression of gene following small molecule perturbation
Measurement: gene expression by microarray

Increased expression (98):
MRC2, FGF2, ARC, NDUFA5, R3HCC1L, ADGRL3, PDE2A, ARHGEF17, GZMK, MEGF8, APOH, PLAAT4, ETS1, BCL2L10, SLC5A2, KRT17, ATP10B, PRODH, KLK10, IL1RN, RECQL5, RASL11B, CCDC134, CCP110, C2orf72,
GLYAT, RAD51, FGF22, RNF6, ARSL, TNXB, UBE2I, MST1, NTF3, NUP214, TBX6, ZNF345, PCOTH, PRKG1, FHL3, CLDN8, MAPK11, PDE12, SYDE1, ARMC9, PTCRA, DKFZP434C153, NR1H4, ADCY2, KDM4C,
ZSCAN18, CLBA1, PI4K2A, PAX8, GPRASP3, CREB3L1, SRSF5, CEBPA, PLK4, SERPINB13, H3C7, STAB2, RBMS3, CARF, CHRNA1, PECAM1, IGF1R, PGLYRP1, ERG, UGT2B15, ATF6B, MPZ, HLA-DRB1, IL22RA1, POU2F2,
RNF17, SKIL, ANXA10, TJP3, SOX10, PLXND1, ITPR3, MMP10, RABEP2, NAV3, RABEP1, FCGR2A, TNS1, GNAQ, DUSP2, HEG1, ZFP64, EDRF1, ZBTB6, ATG10, EGR1, TSPAN9, ATF5

Decreased expression (100):
INPP5J PGLYRP4 TSNAXIP1 MRAS NPHP1 LMTK2 FBXL7 TRMT9B TESPA1 BDH1 TRAC VGF FBXO31 HSPA1L APOBEC2 USP20 F13A1 CISH ADAM15 BCL11B CLDN1 PC POLR1HASP ADGRB2 TCP10L3
MPP3 CEP41 ERN2 H4C6 HOXA4 RPL10L PARD6A GBP2 CIAO3 MC1R FRS2 HOMER2 HAO2 ZCWPW1 SLC25A21 TEX15 FOXRED2 CHRNA6 NR2E3 CORT GMPR TASL PRDM1 H2BC15 ZNF446
ANKH GPT C1orf54 ELSPBP1 IQCC MELTF ZNF219 ADTRP SCD5 TRMT2A TMEM74B ST3GAL5 CUZD1 FAM120C TENT5C CCDC7 MYOZ3 TIGD6 PTPRS SCUBE3 CDH19 GNA14 HSD17B8 OAZ3 HSD17B1
ADAMTS12 AMN PODNL1 TBC1D2 KCNS1 SERPINA5 SLC7A9 OR12D2 C11orf21 NELL2 C1QTNF3 ZNF480 SLC10A2 ZNF573 ANKRD2 IFNA17 BDKRB1 AIPL1 PER3 DNAJA4 AK5 CYB5R2 LRP5L RLN1 ZNF528
